Organism: Homo sapiens
Source: Enrichr library LINCS L1000 Chem Pert
Set type: genes differentially expressed after treatment with a drug or compound
Resource: https://clue.io/

Up-regulated or higher (121):
NEUROG3 TRIM13 ACTR1A CACNB2 CCL25 CCKAR CFAP68 CACNA1D EDA ALG12 AKIRIN2-AS1 DAPK1 ETV2 ASRGL1 ASCL1 ANGPT2 FERMT2 CYP2R1 CBLL1 JUN GNB1L HTR5A ING1 PLS1 IGF1R
PKP3 HNF4G CDC45 ADA C2CD5 ERLIN1 CPD TAX1BP1 AKR1A1 FRMPD1 PARD3 SNCA EXD3 DPT GTSE1 DIO3 ZWINT NOTCH1 DUSP22 CDC14A DNMT3L CDC20 HUS1 VWA7 EPN2
GRM7 CTSB TRIM2 CCDC144A CAV2 DSG2 H3C3 CCNA2 ARHGEF3 HIGD1B MNAT1 BRD3OS CAV3 HERC5 SMC1A PLCE1 STK10 IFT122 CRBN RNF34 IDUA GNAI2 PRKAG2 INVS GRM4
INF2 BTF3P11 MVB12B PTK2B MARS1 GTF2H3 CASP6 CYP2E1 DCAF10 SLC27A3 GAPDH FBXO11 DTL ADH5 CAPN9 CYP2W1 CEP76 MAIP1 FFAR2 DDX18 ASGR2 RASGRP2 PROS1 RPAIN FAM53C
CRADD TRAP1 ABI2 ULK2 ALDH1L1 TAOK2 ARID4B DLGAP4 APOE CDHR1 CAPN10 LINC03124 CREB1 SDHAF3 ABR NAV2 PWP1 RPS6KA1 CRAT AKR1C2 CDH3

Down-regulated or lower (218):
JMJD6, CRYAB, HAMP, COX5B, MACF1, DRAM1, EIF4EBP1, CENPA, CHRNA5, DEGS1, ANKLE2, CD47, TFDP1, CYP2D6, AP1M2, GTPBP4, HMGCS1, FRAT1, ELMO1, ESRRA, ATP6V0A1, CNOT4, AGGF1, DNPH1, CETP,
ARHGEF40, GUCY1A2, GPATCH3, ADI1, IKBKE, GRN, EGFR, GPX7, DAXX, FGF18, ACTB, PRKACA, IARS2, CCND3, NCK2, DOT1L, CDC14A, TGFBR2, ACTA1, PSME2, BUB1B, CD7, GFI1B, GIP, TENT5A,
ALOX12, ASB8, HOXC4, DDX5, KIF14, AGK, DUSP3, BDH1, GPR25, EGFL6, FAM215A, ADRB2, NENF, BAHD1, DBN1, INPP1, ARHGAP26, AURKA, H2AC8, EED, GRK3, CLSTN1, BACH1, ADAM3A, COL5A1,
TRAM2, ATP2B2, LSR, GAS7, GNB3, GOLGA7, DENND5A, ZC2HC1C, BCL6, C22orf31, ADCY1, DNAJC4, FERMT2, ASB1, PIP4K2B, ADAM5, ASXL1, HNRNPC, TOR1A, BTN3A1, SINHCAF, GUCA2B, GNAS, PAFAH1B3, ASNS,
SACK1E, GNPDA1, APAF1, OPLAH, ANKRD55, DICER1, DCAKD, CIAO3, ALOX5, GPLD1, CIITA, CES3, CLDN9, CCNC, CLDN11, ARAP3, FIRRM, FUBP1, FXYD3, BRD3, COL4A6, ANXA3, ARL1, PCMT1, FOLH1,
TNIP1, ZNF862, GDF2, ARHGDIB, SLC37A4, GTF2A1, AGTR2, ACTR5, ARMC8, ADGRE3, APPBP2, ELOVL5, IL1B, CDC123, CDKL5, ANKHD1, ALOX12B, AKAP8L, TXNL4B, STAT5B, CHD9, GRIA3, WASF3, DDR1, COBLL1,
C8A, CHI3L1, CHRNA4, ABHD2, MYL9, DPY19L2P2, ARIH2, GBA1LP, CD86, GMIP, CD84, CHST3, TIMM17B, GP2, E2F3, ATP6V1D, CDH18, DLX4, ELF5, CDC16, BOP1, ATP8B4, HROB, FRAT2, ASTN1,
OXCT1, GGTLC2, BMP1, EPHA4, AMH, CCL22, RPN1, H2AC6, DPP6, CACNA1I, NALF2, INSIG1, CNIH1, ADSS2, BTD, ATP5MJ, AAK1, DDOST, BABAM2, NR4A2, ALAD, B3GAT3, SMC4, FGFR2, DNASE1L1,
BDH2, CASKIN2, APP, LAGE3, GABPB1, BBS4, FLJ11292, AMD1, GK, C8orf44, RALA, ACOT13, EIF4G1, ANKRD36BP2, PTPRC, TIMM9, MRM2, GABRG2

Gene set: CPC006 HT29 24H-thioridazine hydrochloride-10.0
